Ergocalciferol-15 mg/kg in CMC-Rat-Kidney-1d
Rattus norvegicus, Enrichr library DrugMatrix

Set type: genes differentially expressed in rat or human cells and tissues after a compound
Resource: https://ntp.niehs.nih.gov/drugmatrix/

Up-regulated or higher (307):
Alad, Hdip1, Trappc13, Perp, Rida, Slc39a8, Cisd1, Tubb4b, Eif4a1, Jun, Micos10, Cndp1, Anpep, Lrp2, Palm2akap2, Bach1, Tmed7, Abi1, Dynll2, Tfrc, Rab5if, Cxcl16, Mesd, Vmp1, Tnfrsf12a,
Abcb6, Scn4a, Irf2bpl, Pitpnb, Trak1, Slc22a18, Mtarc2, Cltrn, Ubqln1, Haao, Gsta3, Smim7, RGD1565157, Cd74, Apoo, Kynu, Aifm1, Cyb5b, Dhfr, Hspa5, Col4a1, Plac8, Mif, Kcna2, Il33,
Aspa, Btg2, Gstp1, Vdr, Prdx1, Wdr83os, Src, Dlat, Bmal1, Sptbn1, Ndufa5, Prph, Wnk1, Agpat1, Sert1, Ppp2ca, Slco1a1, Nat8f3, Espn, Rps3a, Trappc1, Pold4, Slc22a1, Nptxr, Med1,
Spp1, Uxt, Dusp5, Tmlhe, Gatm, Kmo, Rb1, Rab17, Pfdn1, Coq7, Eef1b2, Mrps5, Gss, Tns1, Timm8a1, Zmynd8, Amfr, Pgap6, LOC100910973, Wipf1, Id3, Pex13, Trappc2, Slc16a1, Sorbs1,
Ppa1, Acsl3, Gdi2, Tsc22d1, Nedd8, Pck1, Minpp1, Ciapin1, Mgll, Rnf181, Cyb5a, Ppp1cc, Tmem252, Serpini2, Slc22a12, G6pc1, Bkgd, Cuta, Nt5e, Vps51, Rhoc, Inmt, Rab6a, Krt7, Klk1b3,
Puf60, Manf, Rbbp7, Gstt3, Psmd2, Tff3, Grpel1, Depp1, Pld1, Atp1b1, Fh, Hcfc1r1, Acox1, Top1, Prom1, Slc25a45, Tsc22d3, Gnpnat1, Vdac2, Hmgn3, Nme2, Pnp, Snx3, Swi5, Slc25a52,
Fat1, Glyr1, Gucy1b2, Pgk1, Ywhah, Mmp2, Rnaset2, Iah1, Dao, Rps8, Slc25a25, Tram1, Abhd14a, Cela1, Akr1b15, Slc22a2, Hmga2, Thnsl2, Phb2, Sat2, Pklr, Furin, Babam2, UGT1A6, Hspb6,
Pmpca, Hrg, Tm9sf2, Agrn, Acyp1, Ppfia4, Cbs, LOC103690178, Slco1a8, Ghdc, Pnrc1, Rnf128, Ak3, Kank1, Pdia3, Incenp, Papss1, Hsd17b12, Cyp2c11, Slc17a5, Atp5f1c, Arl1, Ndufa3, Prdx2, Mpp1,
Mgp, Mrps12, Chmp5, Zfand6, Baat, Tacr1, Umod, Papss2, Gpm6a, Akr7a3, Gdf15, Pecr, Enpep, Mrpl42, Cyp4a8, Chchd3, Pacsin2, Gadd45a, Idi1, Son, Rad23b, Osbpl9, Psma2, Nfe2l2, LOC120102456,
F3, RGD1561181, Glod5, Srsf5, Ivns1abp, Dapk1, Larp4b, Pbld1, Hspe1, Tmed10, Atp6v1h, Klc4, Cxcl12, Egf, Eif4e, Fads1, C18h18orf32, Eps8, Defb1, Lage3, Atp5mf, Gfm1, G0s2, Smad5, Pld2,
Tmed2, Hadhb, Ibsp, RT1-Da, Banf1, Msmo1, Ak4, Vps26a, Kmt5a, Csde1, Fhl2, Calb1, Wsb2, Atp5f1a, Rpl29, Tnfrsf11b, Tardbp, Fth1, Rps11, Cmpk1, Inhbe, Cox19, Cib1, Azi2, Mgat3,
Tnfsf13, Uqcrh, Etfb, Cdk11bl1, Ugdh, Adi1, Esd, Tcp1, Col6a3, Me1, Smagp, Gldc, Slc6a18, Adora3, Phpt1, Fxyd2, Dynll1, Cotl1, Slco2b1, Mgst1, Ankrd13c, Ddit4l, Coprs, Sdcbp, Selenop,
Tpt1, Mtpn, Rps20, Popdc2, Inpp5f, Mrps25, Bag3

Down-regulated or lower (293):
Aadat, Abcc4, Abhd17c, Acaa1b, Acadm, Acp5, Acsm2, Acss2, Adss2, Agxt2, Ahcy, Ak2, Akr1a1, Akr1b1, Aldh16a1, Aldh6a1, Ammecr1l, Anapc11, Anapc2, Anapc4, Anapc5, Ankrd10, Anp32a, Ap2m1, Apcs,
Apoe, Arid2, Arl2bp, Arl6ip5, Atp5f1d, Atp5mc1, Atp5mc2, Atp5mc3, Atp6ap2, Atp6v0e2, Atp6v1a, Atp6v1c1, Bckdhb, Bckdk, Bri3, Bsg, Btbd2, Btf3, C17h6orf62-ps1, C7h8orf82, Ca2, Canx, Capg, Cavin3, Ccng1,
Ccni, Cd63, Cdc50a, Cdh1, Cdo1, Chpt1, Churc1, Clcnka, Cmbl, Col4a5, Cops4, Cops9, Cox5a, Cox7b, Crtap, Cryab, Cstb, Ctdsp1, Ctsh, Ctsl, Cwc27, Cycs, Cyp2e1, Dcakd, Dcxr,
Ddc, Degs1, Dgkg, Dio1, Dlg1, Dnpep, Dpp7, Dram2, Dus1l, Dusp3, Dync1i2, Eci3, Eef1g, Ehd1, Ei24, Eif4g2, Epcam, Ethe1, Etnk1, Exosc5, Ezr, Fahd2a, Fam76a, Fbh1, Fbp1,
Fbxo9, Fhl1, Flna, Fmo1, Folr1, G3bp2, Gal, Galm, Galnt11, Gars1, Gc, Gclc, Gclm, Glb1, Glul, Glyatl2, Gpha2, Gpx3, Grhpr, Gsta2, H1f0, Hao2, Hexa, Hmgn1, Hspa8,
Igfbp5, Immt, Ip6k1, Ipmk, Isca1, Itm2c, Ivd, Jade1, Khk, Kifc1, Lactb2, Lamp1, Laptm4b, LOC302085, LOC685548, LOC690109, Lrpap1, Ltap1, Lyplal1, Macrod1, Maf, Map4k3, Mat2b, Mcee, Mgat4b,
Mpc1, Mrpl14, Msrb1, Myh9, Nap1l4, Ncbp1, Ndrg1, Ndufb11, Ndufb7, Nedd4, Neurl2, Nisch, Nit1, Nnt, Nop53, Nr0b2, Nr1d2, Nr1h2, Nrep, Odc1, Osgin1, Pacc1, Pah, Pcbp1, Pcolce,
Pdk2, Pgam1, Picalm, Pkig, Plekhb2, Ppp1r18, Prr14l, Psat1, Psma1, Psma6, Psmb3, Psme1, Psph, Ptcd3, PTHR1, Pts, Pttg1ip, Pyroxd2, Rab11fip5, Rab29, Rack1, Ran, Rbis, Rbm39, Retreg1,
Retsat, Rexo4, RGD1564906, Rin2, Rnpep, Rpl10, Rpl23, Rpl32, Rpl39, Rps10, Rps15, Rps17, Rps19, Rps6, Rraga, Rrp7a, Rufy1, S100a1, S100a4, Sc5d, Sdc2, Sdhd, Selenoh, Selenow, Sephs1,
Sephs2, Serf2, Sft2d2, Slc25a10, Slc25a3, Slc25a30, Slc25a36, Slc27a2, Slc2a5, Slc37a4, Slc3a2, Slc4a4, Slc66a2, Slc6a8, Slc7a12, Slc7a7, Slc7a9, Smpd1, Snrpb, Snw1, Snx6, Sod1, Sostdc1, Sparc, Spon1,
Spp2, Stmn1, Suclg1, Sult1c2a, Sumo3, Sypl1, Tagln, Tagln2, Tbc1d14, Tbce, Tceal8, Tgm2, Timm23, Tln1, Tmem183a, Tmem51, Tmem86a, Tnc, Tnfrsf9, Tnfsf12, Trappc6a, Trim28, Tsen34, Tsku, Tspan3,
Tst, Ttyh3, Txn1, Txnip, Uap1l1, Ube2b, Upb1, Use1, Vkorc1, Vps29, Wbp2, Wdr1, Wdr13, Xpo7, Zdhhc16, Zfp36l2, Zfyve21, Znrf1
